# Azithromycin (hydrate)_SW48

Organism: Homo sapiens
Source: Harmonizome dataset Tahoe Therapeutics Tahoe 100M Perturbation Atlas
Set type: drug perturbation
Association: gene-drug perturbation associations by differential expression of gene following drug perturbation
Measurement: gene expression by RNA-seq

Azithromycin (hydrate) perturbation in SW48 cell line (Tahoe Therapeutics)

Increased expression (100):
AREG, HSP90AB1, ITGA2, HSP90AA1, RPS12, HSP90B1, RPS6, HILPDA, TSC22D2, CPOX, ATXN1, GOLGA4, GCLC, TXNIP, EZR, RPS2, KTN1, YAP1, NR4A2, FN1, KIF5B, AKAP9, H1-2, DCBLD2, DPY19L1,
IGFBP3, VMP1, PRRC2C, SNX9, TAX1BP1, CSNK1A1, MPP2, NPM1, PDE4D, KMT2E, EFNB2, PDE4B, PNN, EIF3A, CLIP2, ERC2, PDIA3, GPAT3, ATP2B1, SERPINB1, ARHGAP42, LUC7L, SYAP1, ASPH, LOC102724023,
POLR2B, ANKRD12, SEPTIN7, SPATS2L, CENPF, AXIN2, DSCAM, RPL21, SEPTIN9, ROCK2, DST, MXI1, ZFP36, DSPP, H1-4, FBXL17, FNDC3B, FBXO11, ELF2, ARRDC3, TPR, HSPA5, CEP350, APLP2, CALM2,
TMEM41B, RPL17-C18orf32, ENO1, ZNF292, FXR1, KDM2A, CHD4, KMT2C, NUP58, SNX6, DENR, XPO1, USP6NL, AKAP12, RNF43, ITGB1, USP9X, MAN1A2, SRSF4, CLDND1, SPRED2, P4HB, SUPT16H, JMJD1C, EIF4B

Decreased expression (100):
CD55, FRAS1, FHIT, RAD51B, VCL, IMMP2L, MGAT5, TMSB10, PTMA, GPRC5A, RPS24, FLOT1, SLC2A1, ANXA2, HDAC2, ACTG1, LAMB3, RPL35A, MPRIP, LMO7, EGR1, OSBPL3, MTHFD1L, AGAP1, EEF2,
RUNX2, MTAP, ACTN4, LDHA, DENND1A, ZCCHC7, LRP8, COG5, TRAF3, ZBTB7C, IARS1, DYNC1H1, GPHN, SCD, CUX1, CMSS1, FERMT1, KLF5, SLCO1B3-SLCO1B7, RCOR1, GPC5, GMDS, RPL13A, NFIA, AOPEP,
TANC1, RPL4, ATP5F1B, MBNL1, CMIP, EXOC4, SERINC5, PDLIM5, GAREM1, TAS2R14, TNS3, LOC112694756, KRT18, RREB1, ANXA11, PABPC1, MAD1L1, PSPC1, KLF3, CD36, TEAD1, CD9, ANXA3, TBC1D22A, SMYD3,
RPL34, RPL9, CCSER1, SMG1, RPS6KA5, ASNS, SND1, THSD4, CCND1, ANKRD17, SLCO1B3, PRRC2B, SLC7A1, ANLN, SAMD4A, FTH1, VTI1A, RPL12, NR4A1, GAPDH, ADGRA3, KRT8, GARS1, HNRNPA2B1, SCFD1
